# BE-28-WW67_1uM

Organism: Homo sapiens
Source: Harmonizome dataset NIBR DRUG-seq U2OS MoA Box Gene Expression Profiles
Set type: drug perturbation
Association: gene-drug perturbation associations by differential expression of gene following drug perturbation
Measurement: gene expression by RNA-seq

Dose=1uM, Pyroxamide, Histone Deacetylase (HDAC) Inhibitors targeting HDAC9, HDAC5, HDAC7, HDAC8, HDAC11, HDAC10 (Novartis, 4996)

Increased expression (58):
- ELOB (elongin B)
- LGALS1 (galectin 1)
- RPL36 (ribosomal protein L36)
- ROMO1 (reactive oxygen species modulator 1)
- TIMP1 (TIMP metallopeptidase inhibitor 1)
- MT2A (metallothionein 2A)
- TMEM258 (transmembrane protein 258)
- RPL38 (ribosomal protein L38)
- RPL18 (ribosomal protein L18)
- RPL37 (ribosomal protein L37)
- NDUFA11 (NADH:ubiquinone oxidoreductase subunit A11)
- BOLA2B (bolA family member 2B)
- RPL41 (ribosomal protein L41)
- RPS27 (ribosomal protein S27)
- RPS10 (ribosomal protein S10)
- NAA38 (N-alpha-acetyltransferase 38, NatC auxiliary subunit)
- MRPL40 (mitochondrial ribosomal protein L40)
- PRDX5 (peroxiredoxin 5)
- SNRPD2 (small nuclear ribonucleoprotein D2 polypeptide)
- TSTD1 (thiosulfate sulfurtransferase like domain containing 1)
- RPLP2 (ribosomal protein lateral stalk subunit P2)
- ATOX1 (antioxidant 1 copper chaperone)
- ZNHIT1 (zinc finger HIT-type containing 1)
- NDUFA3 (NADH:ubiquinone oxidoreductase subunit A3)
- RPL28 (ribosomal protein L28)
- BLVRB (biliverdin reductase B)
- FAU (FAU ubiquitin like and ribosomal protein S30 fusion)
- ATP5MC3 (ATP synthase membrane subunit c locus 3)
- RPS26 (ribosomal protein S26)
- COX6B1 (cytochrome c oxidase subunit 6B1)
- RPS7 (ribosomal protein S7)
- MT1E (metallothionein 1E)
- COX5B (cytochrome c oxidase subunit 5B)
- UBB (ubiquitin B)
- S100A6 (S100 calcium binding protein A6)
- SSR4 (signal sequence receptor subunit 4)
- MYL12B (myosin light chain 12B)
- ETHE1 (ETHE1 persulfide dioxygenase)
- GSTO1 (glutathione S-transferase omega 1)
- PFDN2 (prefoldin subunit 2)
- NDUFS5 (NADH:ubiquinone oxidoreductase subunit S5)
- HSPB1 (heat shock protein family B (small) member 1)
- RPL8 (ribosomal protein L8)
- COX8A (cytochrome c oxidase subunit 8A)
- ATP5F1A (ATP synthase F1 subunit alpha)
- UBA52 (ubiquitin A-52 residue ribosomal protein fusion product 1)
- MGST3 (microsomal glutathione S-transferase 3)
- MRPL41 (mitochondrial ribosomal protein L41)
- RNF181 (ring finger protein 181)
- RPS18 (ribosomal protein S18)
- FES (FES proto-oncogene, tyrosine kinase)
- CSNK2B (casein kinase 2 beta)
- MTLN (mitoregulin)
- MRPL36 (mitochondrial ribosomal protein L36)
- RPS13 (ribosomal protein S13)
- RPS15 (ribosomal protein S15)
- RPL37A (ribosomal protein L37a)
- ANAPC11 (anaphase promoting complex subunit 11)

Decreased expression (32):
SMIM29, NFKBIA, CXCL14, KRT75, SFMBT1, SMARCB1, MEPCE, ADI1, UCP2, CTCF, MARCKSL1, LTBP3, RBM3, KPNB1, CBX4, NUPR1, SLC35D2, EIF3B, LIN9, KTN1, KLK6, EVA1A, ECM1, SLBP, CYTH3,
RARRES2, PRPF38A, GUCD1, COL1A1, GLS2, HNRNPA2B1, LIN28A

Link: https://pubchem.ncbi.nlm.nih.gov/compound/4996
